# androsterone-4635

Organism: Homo sapiens
Source: Harmonizome dataset CMAP Signatures of Differentially Expressed Genes for Small Molecules
Set type: small molecule perturbation
Association: gene-small molecule associations by differential expression of gene following small molecule perturbation
Measurement: gene expression by microarray

Increased expression (99):
ACAD10, ACSM3, ADCY6, ANGEL2, ANKRD6, AOC2, AP2A2, APOH, ARHGAP26, ARL2BP, ARTN, AURKA, BEX1, C1orf116, CBL, CITED1, CLDN8, COA1, COBL, COL1A1, COQ7, CPM, CYP7B1, DEPP1, DIMT1,
DPF3, EED, EML3, ETV1, EYA4, FCGR2A, FGF4, FGFR4, FLJ11292, GAL, GALNT3, GLUL, GMEB1, GNG7, HOMER3, HSPG2, IPO8, KRIT1, LINC00260, LTC4S, MAB21L1, MEGF6, MIR9-1HG, MNMIP1, NEBL,
NFRKB, NFX1, NGDN, NR2F6, NSD3, NUDT4, NUP210, OAS1, OPA3, OTULINL, PAX2, PCDH1, PCNX1, PDCD4, PDE10A, PDE4DIP, PDS5A, PGAP1, PIGO, PMS2P3, POLR2J4, RPH3AL, RPL23AP32, RPS3A, RRAGD,
SCAND2P, SCN10A, SENP3, SETD1A, SIDT2, SLC34A2, SMG1, SOCS3, SPACA9, SPEG, STRN3, SYCP2, TAOK1, THOP1, TMPRSS15, TRAPPC13, TTLL5, UPK2, VPS41, WSB1, WT1, ZNF358, ZNF467, ZXDB

Decreased expression (98):
SFRP5, ALDH3A1, PRR7, NT5M, CGA, ZNF747, PLD2, HEYL, PALM, GNA13, MRPL41, ALB, EXD3, KLHDC8A, H2AC14, NEUROD1, PSORS1C1, OCA2, SAYSD1, NRN1, ADGRB2, FRMPD1, NTF3, ATP1A3, CHML,
TCF15, PRR14L, UGT8, ANKRD2, RBM12B-AS1, ZNF208, TRPC5, AMH, H2BC17, STMN4, MORC1, H3C11, KLHL36, MTSS2, STAG3L4, IGLL3P, BMP4, APOBEC3F, CHI3L2, KCNF1, PLA2G2A, FOXRED2, FRS3, YY2, GPR3,
ZNF254, TMEM209, H1-3, CPNE7, IFT140, ARHGEF38, DUOX2, RAPGEFL1, LBX1, RNF126P1, TNFRSF17, SCN8A, PDE8B, CSF1R, PLEKHB1, CSRP3, CD72, SOX21, CASS4, PDK4, ABL2, CINP, H2AC16, FILIP1L, TRAF2,
TRMT9B, KRT31, METTL16, GPR37L1, IGKV3-20, PTTG2, OLFM4, TMEM53, PACSIN3, USP5, FBRS, B3GALT4, ASH1L, IFIT3, TINAGL1, SLC9A2, ZFHX3, OR1G1, GSTA3, STAB2, GRTP1, CHST8, DBF4B
